Gene set: Bisphenol A-100 mg/kg in Corn Oil-Rat-Bone marrow-3d
Species: Rattus norvegicus
Database: Enrichr library DrugMatrix
Set type: genes differentially expressed in rat or human cells and tissues after a compound
Resource: https://ntp.niehs.nih.gov/drugmatrix/

Up-regulated or higher (290):
Ssb Trappc2 Arf4 Col4a1 Tspan12 Ldha Vwf Acd Cxcl12 Rbbp6 Ranbp9 Rac1 Glul LOC366772 Stt3b Lsp1 Ptpn11 Rere Cdc50a Vdac2 Grn Tomm22 Cr1l Cdk1 Ppm1a
Zfp36l2 Prpf39 Stradb Gtf2f2 Ttyh3 Atp5f1c Atp6v0b Hapln1 Coxfa4l3 Clp1 Ypel4 Mmp9 Arhgap45 Il6r S100a9 Marchf6 Pcolce Mgat3 Pcbp1 Ppp2cb RT1-Da C17h6orf62-ps1 Prex1 Acyp1 Chst12
Acp5 Cdr2 Rbm39 Pyroxd2 Amfr Id2 Fnbp4 Notch2 Carhsp1 Churc1 Igfbp5 Vps72 Txnip Clec4a3 Phf2 Slc35b3 Eif3h Wdr1 Rnf10 Cd53 Kansl2 Fxyd2 Ube2r2 Ethe1 Col1a1
Ddx6 Lsm5 Tsc22d4 Col9a2 Gusb Tpm4 Psme2 Bpgm Arhgap11a Pnrc1 Hdgfl2 Rasa3 Pacsin2 Fgl2 Nme1 Cpne3 Atp5f1a C1qbp Plbd1 Pts Mier1 Mrfap1 Psma6 Ccni Lcp1
Ncln Cgrrf1 Gpc1 Dnajc9 Pitpnm1 LOC685548 Hbs1l Ybx3 Arl2bp LOC100910973 Rps6 Septin1 Dnaja2 Hmgb2 Ibsp Zfand6 Clk3 Elovl1 Kdelr2 Gstp1 Trappc1 Bnip3l Fcgrt Dennd5a Stx2
Flna Apoa1 Wbp2 Kmt5c Galnt2 Sod2 Tyrobp Tpm2 Popdc2 Cert1 Nap1l4 Pgam1 Ltap1 Ddx27 Pglyrp1 Hsbp1 Stat3 Jmjd1c Lyz2 Jchain Psmd2 Stmn1 Cdpf1 Cdv3l1 Rps5
Calm3 Tmcc2 Rhog Ppp3ca Gga3 Cbln2 Rbm3 Rapsn Srsf11 Son Cd47 Sub1 Lamp1 Lamtor4 Cd44 Atp2b1 Fam193b Psmc1 Rab6a Hopx Camk2n2 Aldh3a2 Ckap5 Shisa5 Vsir
Snw1 Cib1 Arrb2 Fmnl1 Atp6ap2 Hspa5 Rps11 Pik3ca Hp Fbxo9 Snrpb Rps3a Myadm Thada Cdc42ep3 Pip4k2a Ankrd13c Tpt1 Arl8b Cdc42 Rpl29 Tpp1 Atp6v1f Hnrnpm Capg
Rpl35a Chordc1 Lilrb4 Atp6v1a Eri1 Cnn2 Ccl6 Msl2 Gzmm Lrg1 Ikzf5 Ubqln1 Dync1i2 Cotl1 Tspan3 Eef1g Lgals3 LOC120102456 Tacr1 Nnt Morc3 Lyl1 Lypla2 Tcp11l2 Rps17
Uqcrc2 Zfp868 Anxa1 Slc40a1 Fam117a Acta2 Dnajc8 Hnrnpk Rps20 Ptpn18 Canx Rnps1 Rpl6 Kctd15 Col10a1 Sdf4 Itm2c Nme2 HIAT1 Slc7a9 Farsb Baz1b C1qa Pan3 Asic3
Tagln2 Cxxc5 Spp1 Dusp7 Zfc3h1 Txn1 Ceacam1 Srgn Gpsm3 Rassf5 Hacd2 B3GNT1 Tnc Gnb1 Fech Vim Racgap1 Smap2 Nin Cyp51 Sparc Btf3 Cd74 Haus4 Fbxl5
F5 Qki Map4k2 Tcf19 Icam2 Diaph1 Acsl4 Rps8 Bri3 Arhgdib Lage3 Tgfbr1 Ubl3 Prr13 Rnf130

Down-regulated or lower (310):
Urah, Cnp, Hck, Bola1, Ifit1, Selenof, Slc25a3, Trir, Tor1aip1, Cfl1, Use1, Ints14, Eif5, Smad5, Cops4, Glod5, Hspa8, Cnot9, Timm8a1, Rexo2, Creg1, Pabir1, Abi1, Nedd8, Copb2,
Ptp4a3, Eif4a1, Ppp1cc, Sec22b, Inhbe, Gripap1, Ncoa3, Apoo, Ppp1r15a, Sdhb, Psmd6, Serpina3m, Lbr, Furin, Fam76a, Uba2, Tfam, Lcn2, Plac8, Adprs, Mrto4, Ube2g2, Rack1, Smco4, Brox,
Xpo7, Tk1, Pdia3, Dstn, Stip1, Srsf5, Vps51, Pgls, Tmem14c, Psmc4, Hmgn3, Cd1d1, Faap24, Sae1, Rps7-ps20, Apeh, Scn4a, Sod1, Gmfg, Dek, Sfpq, Lyar, Ddx1, Rps19, Prc1,
Psmc2, Mylk2, Cdc25b, Hnrnpf, Ppp1r18, Ncaph2, Kel, Rpl10a, Map2k5, Fcna, Atp5f1d, Baz1a, Cd36, Cd63, Slpi, Hmga2, Stmp1, Zfp36l1, Rpsa, Mpst, Nbn, Psmd13, Isy1, Hk1, Rpl39,
Limd2, Atp5mc1, Bex3, Prps1, Srd5a3, Sdf2l1, Pgk1, Eif2s1, Hipk1, Bsg, Prdx4, Alox15, Prpsap2, Serp1, Tnpo3, Tuba1b, Gadd45a, Dazap1, Bcas2, Trak2, Pold1, Tbca, Psmb3, Slc19a1, Cops9,
Ctbp1, Ucp2, Gar1, Micos10, Kcna2, Slc48a1, Top1, Ppa1, Emc6, Psma5, Fbxw5, Rb1, Dnase1l3, H1f0, Erp29, Dus1l, Fth1, Cycs, Nudt21, Banf1, Hal, Bola3, Prph, Eef1e1, Ubl4a,
Dnmt1, Jtb, Vps25, Tcp1, Dock8, Fam111a, Smox, Isca1, Nxt1, Hprt1, Atp5mf, Mpp1, Arl4a, Tmed2, Cd37, Nop53, Alas2, Rfc3, Tspan8, Nlgn2, Ccdc12, Rps15, Prkag1, H2ax, Shmt2,
Gars1, Cox7b, Nfe2, Ctsz, Chst10, Zdhhc16, Tnfsf12, Psmb10, Cyb561a3, Nedd4l, Tmem222, Khk, Rpia, Pecr, Dhrs11, S100a4, Anapc2, Prf1, Dctn5, Cmpk2, Abcf1, Zranb3, Nkg7, Hrg, Uso1,
Cnppd1, Rbm8a, Hspe1, Etf1, Ldhal1, Padi3, Bsdc1, LOC682398, Dennd4b, Raly, Kgd4, Atad2, Bloc1s2, Npm1, Psmb7, Rbm10, Katnbl1, Abtb1, Polr2i, Mgat1, Cmtm7, Bap1, Ypel3, Akr1a1, Mmp2,
Lig1, Maf1, Atp5mc2, Tprg1l, Ap2m1, Selenow, Bcl2l13, Tmem223, Resf1, Mrpl28, Ostf1, Dhrs1, Dctpp1, Mxd3, Asns, Sars1, Rai14, Strn4, Ndufb8, Atp5mc3, Ndufb10, Arf5, Arl6ip5, Tfrc, Prg2,
Prdx2, Kifc1, Ghdc, Mrps5, Hmbs, Orm1, Alad, Slc6a18, Pcna, Tubb4b, Ciao2a, Babam2, Mbd3, Kmt5a, Brd7, Hnrnpa1, Mmp14, Pmvk, Cox5a, Zfp260, Setd1a, Dohh, Myh9, C18h18orf32, P4hb,
Ran, Csrp1, Odc1, Gsta2, Fgf9, Lrwd1, Urod, Tmem256, Arl5c, Gss, Adora3, Phb2, Swi5, Tbce, Eif4e2, Rbbp7, Mrps23, Trim28, Minpp1, Actl6a, Rec114, Mrpl9, Rpl10, Rhoc, Rgr,
Chchd3, Timm13, Mgst1, Eif5b-ps1, Bckdk, Rpl12, Serf2, Ccng1, Ubqln4, Pnp
